Organism: Rattus norvegicus
Source: Enrichr library TG GATES 2020
Set type: genes differentially expressed in rat or human cells and tissues after a compound
Resource: https://toxico.nibiohn.go.jp/english/

Genes (145):
- Ablim1 (actin-binding LIM protein 1)
- Abtb3 (ankyrin repeat and BTB domain containing 3)
- Acad11 (acyl-CoA dehydrogenase family, member 11)
- Acbd6 (acyl-CoA binding domain containing 6)
- Acot2 (acyl-CoA thioesterase 2)
- Acsm2 (acyl-CoA synthetase medium-chain family member 2)
- Acsm3 (acyl-CoA synthetase medium-chain family member 3)
- Acsm5 (acyl-CoA synthetase medium-chain family member 5)
- Adcy10 (adenylate cyclase 10)
- Akr1b7 (aldo-keto reductase family 1, member B7)
- Aldh1a1 (aldehyde dehydrogenase 1 family, member A1)
- Anxa3 (annexin A3)
- Por (cytochrome p450 oxidoreductase)
- Arhgap32 (Rho GTPase activating protein 32)
- Arrdc2 (arrestin domain containing 2)
- Asl (argininosuccinate lyase)
- Atg10 (autophagy related 10)
- Bcl2l11 (Bcl2-like 11)
- Ca3 (carbonic anhydrase 3)
- Ccdc125 (coiled-coil domain containing 125)
- Ccna2 (cyclin A2)
- Ccnd1 (cyclin D1)
- Cd63 (Cd63 molecule)
- Cdc50b (cell division cycle 50 P4-ATPase accessory subunit B)
- Cdkn1a (cyclin-dependent kinase inhibitor 1A)
- Cebpb (CCAAT/enhancer binding protein beta)
- Cebpz (CCAAT/enhancer binding protein zeta)
- Cimap1b (ciliary microtubule associated protein 1B)
- Cirbp (cold inducible RNA binding protein)
- Cmtm6 (CKLF-like MARVEL transmembrane domain containing 6)
- Cnot6l (CCR4-NOT transcription complex, subunit 6-like)
- Creld2 (CRELD disulfide isomerase 2)
- Crem (cAMP responsive element modulator)
- Crybg2 (crystallin beta-gamma domain containing 2)
- Csad (cysteine sulfinic acid decarboxylase)
- Cyp26a1 (cytochrome P450, family 26, subfamily a, polypeptide 1)
- Cyp4a1 (cytochrome P450, family 4, subfamily a, polypeptide 1)
- Ddc (dopa decarboxylase)
- Ddit3 (DNA-damage inducible transcript 3)
- Decr1 (2,4-dienoyl-CoA reductase 1)
- Dnajb1 (DnaJ heat shock protein family (Hsp40) member B1)
- Dusp5 (dual specificity phosphatase 5)
- Dusp6 (dual specificity phosphatase 6)
- Ehhadh (enoyl-CoA hydratase and 3-hydroxyacyl CoA dehydrogenase)
- Extl1 (exostosin-like glycosyltransferase 1)
- Fabp5 (fatty acid binding protein 5)
- Fkbp4 (FKBP prolyl isomerase 4)
- Flvcr2 (FLVCR choline and putative heme transporter 2)
- Foxk2 (forkhead box K2)
- Fundc2 (FUN14 domain containing 2)
- Gas5 (growth arrest specific 5)
- Gcnt2 (glucosaminyl (N-acetyl) transferase 2)
- Glcci1 (glucocorticoid induced 1)
- H1f0 (H1.0 linker histone)
- Hadhb (hydroxyacyl-CoA dehydrogenase trifunctional multienzyme complex subunit beta)
- Hgd (homogentisate 1, 2-dioxygenase)
- Hmgn3 (high mobility group nucleosomal binding domain 3)
- Hsd17b6 (hydroxysteroid (17-beta) dehydrogenase 6)
- Hsp90ab1 (heat shock protein 90 alpha family class B member 1)
- Hsph1 (heat shock protein family H (Hsp110) member 1)
- Hyal3 (hyaluronidase 3)
- Id1 (inhibitor of DNA binding 1)
- Id3 (inhibitor of DNA binding 3)
- Idh2 (isocitrate dehydrogenase (NADP(+)) 2)
- Idnk (Idnk, gluconokinase)
- Igfbp1 (insulin-like growth factor binding protein 1)
- Igfbp2 (insulin-like growth factor binding protein 2)
- Il1a (interleukin 1 alpha)
- Il33 (interleukin 33)
- Insig1 (insulin induced gene 1)
- Irf2bp2 (interferon regulatory factor 2 binding protein 2)
- Irx1 (iroquois homeobox 1)
- Isg20 (interferon stimulated exonuclease gene 20)
- Junb (JunB proto-oncogene, AP-1 transcription factor subunit)
- Kiaa1671 (KIAA1671 homolog)
- Ldaf1 (lipid droplet assembly factor 1)
- Lgals1 (galectin 1)
- Lmo7 (LIM domain 7)
- LOC100911719 (uncharacterized LOC100911719)
- LOC100912622
- LOC102550246 (uncharacterized LOC102550246)
- Lpin1 (lipin 1)
- Lrat (lecithin retinol acyltransferase)
- Lrtm2 (leucine rich repeat transmembrane protein 2)
- Mcrip2 (MAPK regulated co-repressor interacting protein 2)
- Mims2 (mitochondrial inner membrane scaffold 2)
- Mmp14 (matrix metallopeptidase 14)
- Mpeg1 (macrophage expressed 1)
- Mthfr (methylenetetrahydrofolate reductase)
- Nim1k (NIM1 serine/threonine protein kinase)
- Nr3c1 (nuclear receptor subfamily 3, group C, member 1)
- Nrep (neuronal regeneration related protein)
- Ociad2 (OCIA domain containing 2)
- Pak1ip1 (PAK1 interacting protein 1)
- Pcdh18 (protocadherin 18)
- Pdp2 (pyruvate dehydrogenase phosphatase catalytic subunit 2)
- Pelo (pelota mRNA surveillance and ribosome rescue factor)
- Pgpep1 (pyroglutamyl-peptidase I)
- Pkp2 (plakophilin 2)
- Polg2 (DNA polymerase gamma 2, accessory subunit)
- Poteml2 (POTE ankyrin domain family member M like 2)
- Ppfibp2 (PPFIB scaffold protein 2)
- Ppp2r1b (protein phosphatase 2 scaffold subunit A beta)
- Prim1 (DNA primase subunit 1)
- Prlr (prolactin receptor)
- Prss32 (protease, serine, 32)
- Prtg (protogenin)
- Psmb9 (proteasome 20S subunit beta 9)
- Ptpn21 (protein tyrosine phosphatase, non-receptor type 21)
- R3hdm2 (R3H domain containing 2)
- Rasd1 (ras related dexamethasone induced 1)
- Rdh5 (retinol dehydrogenase 5)
- Rexo4 (RNA exonuclease 4)
- Rgs3 (regulator of G-protein signaling 3)
- Rhbdf1 (rhomboid 5 homolog 1)
- Rnf144a (ring finger protein 144A)
- Satb2 (SATB homeobox 2)
- Scd (stearoyl-CoA desaturase)
- Sectm1b (secreted and transmembrane 1B)
- Sesn2 (sestrin 2)
- Sez6 (seizure related 6 homolog)
- Sh3bp5 (SH3-domain binding protein 5)
- Slc13a4 (solute carrier family 13 member 4)
- Slc22a8 (solute carrier family 22 member 8)
- Slc29a1 (solute carrier family 29 member 1)
- Slc38a3 (solute carrier family 38, member 3)
- Slc45a3 (solute carrier family 45, member 3)
- Slc4a4 (solute carrier family 4 member 4)
- Slc6a6 (solute carrier family 6 member 6)
- Stac3 (SH3 and cysteine rich domain 3)
- Thumpd1 (THUMP domain 1 NAT10 acetyltransferase adaptor)
- Tnfsf13 (TNF superfamily member 13)
- Tp53inp1 (tumor protein p53 inducible nuclear protein 1)
- TRIM34B
- Trim5 (tripartite motif-containing 5)
- Tstd3 (thiosulfate sulfurtransferase like domain containing 3)
- Ube2e1 (ubiquitin-conjugating enzyme E2E 1)
- Vwa8 (von Willebrand factor A domain containing 8)
- Wfdc3 (WAP four-disulfide core domain 3)
- Wipi1 (WD repeat domain, phosphoinositide interacting 1)
- Xk (X-linked Kx blood group antigen, Kell and VPS13A binding protein)
- Zcchc7 (zinc finger CCHC-type containing 7)
- Zfand2a (zinc finger AN1-type containing 2A)
- Zkscan1 (zinc finger with KRAB and SCAN domains 1)
- Zmat1 (zinc finger, matrin-type 1)

Gene list: 7d DDAVP
